BRD-K47292239
Homo sapiens, Harmonizome dataset LINCS L1000 CMAP Chemical Perturbation Consensus Signatures

Set type: small molecule perturbation
Association: gene-small molecule associations by differential expression of gene following small molecule perturbation
Measurement: gene expression by L1000 assay

Increased expression (134):
SMAD3, SLCO1B3, CDC42BPA, SLC43A3, STRN4, WWC3, CST4, DOCK9, PARVB, ADGRE5, SPRED2, ARAP1, PXN, CHST15, PPP4R1, KLF13, NCOR2, MPRIP, SH3BP4, PLXNB2, EPHA2, RHBDF1, PYCR1, GTF2IRD1, PFKM,
DVL1, ITPR3, CST1, NFATC1, LAMB2, WIZ, ADAM8, DPP4, SLC25A13, IFT140, APOBEC3A, KHNYN, RBCK1, PLK2, CTSL, FOSL1, PDGFA, CENPB, HDGF, PTP4A3, CAPN2, MAN2C1, EWSR1, LILRA1, PKM,
LOXL2, AMOTL2, EPB41L2, ERAP1, CDK5RAP3, CHST3, ERBB3, SKIC3, INO80B, PLXNA1, PRDM5, CYP2D7, IGF1R, CSPG4, COL16A1, ZMYND8, CSNK1E, COL6A1, BGN, TCHH, PKN1, FAM110B, CFP, USP25, TCF20,
SIX2, AFAP1, SRD5A1, ZMIZ1, RABEP2, FRAT1, PXDN, COL6A2, DRAM1, SKIC2, FOXI1, COL5A1, KRT81, WDR46, EHD2, CDC42BPB, FSTL1, FLOT1, FAAP100, TLE1, NCOR1, URB1, RRBP1, CPLANE1, RNF220,
WDR45, THSD4, MED22, SMARCC2, NR1I3, TNK2, APBA3, TRIP6, PPL, LAMA4, OSBPL10, MAP3K11, GRK5, SOX13, TEAD4, AMACR, E4F1, TTLL1, MYO9B, TNS2, POLR3E, DDX41, PTPRG, MGRN1, IL5,
ACAN, DOCK6, IL36G, LINC01278, VWF, ATP8A2, MAPK7, REXO4, CARD10

Decreased expression (206):
MSRA, MGST3, FOLR2, CGRRF1, PSMD6, LSM3, USP2, LGMN, AKIRIN1, LIAS, NDUFS3, MS4A3, ATP5MF, SF3B5, COX7B, SS18L2, RBBP5, ARL2BP, VSIG4, LYVE1, OXSM, SELENOP, RPP14, MTCH2, ABHD18,
RNASE1, CXCL12, MPC2, GOLGA7, PTPRO, MGAT4A, THAP1, ATP5MC3, MS4A6A, DEF8, SPINK4, MPO, POLE3, MPC1, COX5B, TMEM70, VTI1B, DYRK4, RER1, PLD1, SNRPD2, GMNN, ATP5PD, RNFT1, ADORA3,
MRPS22, COQ10B, GINS2, ORC4, PTP4A1, FBXO9, MS4A4A, TMEM242, UFD1, HPGDS, NPL, LAIR1, SDHB, DGKG, EMC8, PARD6A, TRAPPC2L, ELANE, LYRM9, ZER1, TPMT, CRLF3, BEX1, TMCO1, GLE1,
CNOT8, CDKAL1, SLC17A5, PRKAR2A, MAX, GINS4, GGH, NDUFB3, OSTM1, ELAVL4, EIF1B, STX7, NDUFAB1, IFT52, PPA2, ATP5F1E, OTULINL, ORC3, DBR1, DPP6, ITM2A, GDE1, RCHY1, SUB1, SKIC8,
STOM, ATG5, SLC12A3, DSCC1, CAPZA2, TREM2, RPS26, ATG12, ASNSD1, PADI2, COX4I1, MT1M, SIGLEC7, CHCHD7, DHRS7B, NDUFC1, ORC1, SLC22A6, AQP1, CDKN1C, CAPN3, NCKAP1L, APOC2, CREM, COXFA4,
CKS2, IGFLR1, UQCRQ, CCL2, MT3, DEFA4, TAGLN3, SMAD5, SNX3, SDF2, UQCRC2, MRPL35, ATP5PF, SKAP2, OLFM1, MYL6, PHYHIP, SLC6A16, LIN7B, CTSG, GATM, RAB33A, DAZAP2, LSM1, MOB4,
EAF2, ARPC5, STMN4, NRAS, F3, HSPA14, FAM162A, RPAP2, EMC3, CSPG5, ATP5F1C, PRIM2, GCK, FPR3, KCNE4, ARPC3, POLB, NDUFB4, GCG, SELENOT, NR2E1, GEMIN2, YY1, MED18, UBE2V2,
NDUFB8, MUC2, IL33, CFAP20, COX7A2, GRB2, DPM1, ZFYVE21, MDH1, ABHD5, ASF1A, MRS2, RNF14, CA4, MARCHF2, COMMD8, FCGRT, SIVA1, NDUFB11, SCAND2P, NDUFA1, TANK, STMN1, ARMC8, PSMA6,
WDR76, SLC18A2, COX6B1, SNRNP25, RPS13, TAF12
